Set: LJP006 MCF7 24H-XMD-1150-1.11
Species: Homo sapiens
Database: Enrichr library LINCS L1000 Chem Pert
Set type: genes differentially expressed after treatment with a drug or compound
Resource: https://clue.io/

Up-regulated or higher (31):
ITGAV GSTM3 CAST AOPEP MAP1B ACKR3 RNASE1 H1-2 BEX1 KIF2C GPX3 TPPP3 IFNGR1 CSTA IFI27 GDI1 SCGB1A1 H2AZ2 KCNK3 PPP3CA NCAM1 TSPAN7 RGCC UCP2 TRAM2
FNBP1 DNAJC6 ALDOC WASHC4 RTN3 NQO1

Down-regulated or lower (29):
LOC100286895, IL7R, POLE2, TFF1, MAFF, SCUBE2, SCGB1D2, RNASE4, IMPA2, PRKCH, CXCL12, TFF3, MYBPC1, OLFM4, SPINK1, FABP5, CXCL3, HMGA1, JADE2, TUSC3, GBP2, MCM5, CCN3, SFRP4, TSPAN8,
PYCR1, CCL19, IL17RB, BACE2
